Carboplatin-6 mg/kg in Saline-Rat-Spleen-3d
Rattus norvegicus, Enrichr library DrugMatrix

Set type: genes differentially expressed in rat or human cells and tissues after a compound
Resource: https://ntp.niehs.nih.gov/drugmatrix/

Up-regulated or higher (317):
Abcc1, Acp5, Acta2, Acyp1, Adgre5, Adora1, Adora3, Adra1b, Aif1, Aldh3a2, Alpk3, Anapc2, Anapc5, Angel2, Apoa1, Apobec1, Araf, Arap1, Arfgef1, Arhgap39, Arhgap8, Arpc1b, Asic3, Asxl1, Atp13a1,
Atp1a3, Atp1b3, Atp5po, Baat, Bach1, Banf1, Bloc1s2, Bri3, Bsg, Btf3, C17h6orf62-ps1, C1qc, Capn15, Cavin1, Ccl5, Ccng1, Ccni, Ccr5, Cd36, Cd48, Cd53, Chd3, Chd4, Chst10, Clic2,
Clic5, Clu, Cmtm7, Cnp, Copa, Copb2, Cops4, Cops9, Cox5a, Crebbp, Cstb, Ctdsp1, Ctsc, Ctsh, Ctss, Cxcl10, Cyb561a3, Cybc1, Cycs, Cyp1a1, Cyp1b1, Ddx27, Degs1, Dennd4b, Dhrs1,
Dmac1, Dock8, Dstn, Dusp2, Eef1g, Eif3g, Ets1, Ewsr1, Faap24, Farsb, Fbxw11, Fcf1, Fcgr3a, Fcmr, Fermt3, Fgl2, Fmnl1, Fnbp4, Foxa3, Gatad2b, Gda, Ghdc, Gldc, Glmp, Glod5,
Gnb1, Gpnmb, Gspt1, Gss, Gsta2, Gypc, Hal, Hcfc1r1, Hck, Helz2, Hemgn, Hfe, Hipk1, Hmga2, Hmox1, Hnrnpa1, Hnrnpf, Hrg, Hrk, Htra1, Iah1, Ibsp, Id3, Idh3g, Il2rb,
Il2rg, Impact, Inhbe, Inpp5b, Inpp5d, Irf1, Irf5, Irf7, Isca2, Isyna1, Itgb2, Katnbl1, Khk, Klf4, Kmt2b, Lage3, Lamtor1, Lck, Lgals3bp, Limd2, Lmcd1, LOC100910973, LOC120101643, LOC366772, LOC498277,
LOC641523, LOC685020, Lrba, Lrg1, Lrp1, Lsp1, Ltbp4, Lyar, Lyz2, Mag, Map2k5, Map3k12, Map4k2, Marcksl1, Mbd3, Mcpt1, Med1, Mgat3, Mmp2, Mob1a, Mrpl32, Mrps5, Myh9, Ncln, Ncoa1,
Ndel1, Nedd4, Nfkb1, Nfyc, Nisch, Nkg7, Nlgn2, Npm1, Nptxr, Npy, Nup88, Orm1, Oxa1l, Pabir1, Papss1, Pcmtd2, Pcna, Pcsk7, Per1, Pgghg, Pgk1, Pias1, Pik3cd, Pilrb2l2, Pip5k1c,
Pitpnm1, Pkd2, Pkdcc, Pklr, Plac8, Plcg2, Pld2, Pnrc2, Popdc2, Ppm1f, Ppp1ca, Ppp1cc, Ppp4r3a, Pqbp1, Prdx1, Prf1, Prph, Prpsap2, Prr14l, Psma1, Psmb10, Psmd11, Psmd3, Psme1, Ptcd3,
Ptpa, Ptpn18, Ptpn7, Ptprc, Ptpro, Pycard, Rab11b, Rad23b, Rai14, Rapsn, Rarres2, Rasa3, Rassf5, Rgr, Rnf114, Rpl10, Rpl10a, Rpl29, Rpl39, Rpl6, Rps11, Rps19, Rps7-ps20, RT1-Da, S100b,
Sars1, Scn4a, Sdcbp, Selenop, Septin1, Septin2, Septin5, Serp1, Serpina3m, Serpinb9, Serpini2, Sert1, Sft2d1, Shisa5, Shmt2, Slc25a3, Slc6a18, Slc7a7, Slk, Slu7, Smad5, Smco4, Snx2, Xdh, Sp140,
Spic, Spon2, Src, Srm, Srsf11, Srsf5, Stmp1, Strn4, Syk, Tacr1, Taldo1, Tarbp2, Thoc5, Tln1, Tmem141, Tmem176a, Tnf, Tnfsf12, Tnip1, Tns1, Tp53, Tpm2, Tpm4, Tpt1, Trak2,
Trim28, Tsc2, Tsc22d1, Tuba1b, Ubqln1, Usp2, Vcam1, Vipr1, Vps29, Vps51, Yipf5, Ythdf3, Ywhag, Zfp36, Zfp36l2, Zfp384, Zfp414

Down-regulated or lower (283):
RGD1564906 Txnip Rbbp6 Kel Carhsp1 Cul3 Wdr13 Son Bckdhb Akap17a Dnajc9 Ubl3 Tprg1l Ddx6 Nfe2 Rnaset2 Macroh2a1 Vdac2 Rbm25l1 Tspan3 Rmi1 Nedd8 Hk1 Fen1 Fbxo7
Gbe1 Sparc Tmed7 RT1-DMb Raly Cad Ube2j2 Actl6a Atg12 Chmp5 Ap2m1 Itpa Marcks Ap1s2 Mtarc2 Atp5mc3 Mta2 C1qa Sirt7 Dhrs11 Atp5f1a Nxt1 Atp5f1c Rps8 Rpl32
Ldha Tmed9 Cxxc5 Acadl Bpgm Tmem263 Akr7a3 RGD1561181 Memo1 Lyl1 Emc10 Tmem14c Sumf2 Rnase4 Ca2 Eif5 Fyttd1 Trim27 Pfdn1 Papola Tmcc2 Anp32e Sptlc1 Cib1 Psmc1
Tcp11l2 Arhgap4 Hspe1 Cdc50a Atg16l1 Flna Dnpep Tmpo Ccnd2 Arl6ip5 Itm2c Mgp Guk1 Atp6ap2 Pecr Mknk1 Arl5c Uba2 Tjp1 Nsun2 Fam98a Gmfg Psme2 Urod Rrp7a
Rabep1 Cdkn2c Timm23 Isca1 Brk1 Klc1 Ptpn6 Acaa2 Clk3 Selenoh Eif4e Ddx24 Psma4 Klf6 Zfx Ankmy2 Pnp Bnip2 Ppie Ndufb7 Rbm39 Pola2 Bzw2 Cisd1 Rpsa
Secisbp2l Cotl1 Cnot10 Eif5b-ps1 Tagln2 Psma6 Psmb9 Rbm10 Gabpb1 Trappc2 Atosb Calm3 Hbs1l Clec4a3 Racgap1 Mrps12 Tcp1 Rps6 Cdipt Ankrd10 Rpl23 Rcor1 Ccz1 Nudt16l1 Mrpl9
Mki67 Uhrf2 Zc3h15-ps3 Sf3b2 Hnrnpm Cdca4 Ybx3 Ccl6 Alad Ran Lypla2 Xpo7 Rps17 Phb2 Msl2 Usp7 Eef2 Mims1 RGD1563521 Tubb4b Il16 Jmjd1c Top1 Rack1 Ankrd13c
Mgmt Bnip3l Rps10 Wdr1 Dapk1 Uqcrh Agk Irf2bpl Ctnnal1 Etf1 Abi3bp Rps3a Cdc42 Tardbp Fcgrt Qki Rpia Tmem50a Zfand6 Alas2 Prdx2 Ndufa5 Gars1 Serbp1 Tyrobp
Trappc13 Fundc1 Cxcl12 Selenof Amfr Sod1 Hexa Psmb3 Ndufv2 Rbis Sub1 Rab29 Gstp1 Rpp14 Ctla2a Lsm5 Ikzf5 Nme2 Cr1l Mier1 Eef1b2 B3GNT1 Clns1a Rnf130 Haus4
Cdh1 Btbd1 Lig4 C1h9orf40 Stk10 Pip4k2a Selenow Ldhal1 Glul Ss18 Babam2 Arl2bp Ppp1r9b Kcna2 Cfl1 Snrnp27 Smap2 Bcas2 Ctsf Use1 Mthfd2 Nap1l1 Clk4 Hspa5 Psmc2
Tsc22d4 Tmem256 Clta Pacc1 Txn1 Mmp14 Gle1 Cox7a2l Stmn1 Rere Slpi Atp6v0b Pcdh19 Tfrc Psma5 Mrpl28 LOC100912041 Usp33 Ppp3ca Fth1 Fos Hmgn1 Mpp1 HIAT1 Spop
Rps15 Eln Zfp36l1 Stt3b Vegfa Ip6k1 Slc30a9 Vdac3
